Organism: Rattus norvegicus
Source: Enrichr library DrugMatrix
Set type: genes differentially expressed in rat or human cells and tissues after a compound
Resource: https://ntp.niehs.nih.gov/drugmatrix/

Up-regulated or higher (290):
A2m, Aadat, Acadl, Acads, Acsl4, Acta2, Acy1, Adi1, Adtrp, Auh, Agt, Ahcy, Aig1, Ak2, Akr1a1, Akr1c14, Anxa5, Apoa1, Arf4, Arg1, Arl6ip5, As3mt, Tat, Atp5f1c, Atp5f1d,
Atp5mc1, Atp5mc3, Atp5mf, Atp5pb, Atp5po, Atp6v0b, Bckdhb, Bnip3l, Bpnt1, Bri3, Btg2, Bzw1, C10h5orf15, C17h6orf62-ps1, C1h11orf58, C1qbp, Ca2, Cavin3, Ccdc47, Cd302, Cd3d, Cdc50a, Cdh17, Cdo1, Cdv3l1,
Chpt1, Ciapin1, Cidea, Cisd1, Cited4, Cmpk1, Cops9, Cox7b, Cpt2, Cryab, Cstb, Ctsh, Ctsl, Cyb5b, Cycs, Cyp2c22, Cyp2c6, Cyp2f4, Cyp3a18, Cyp3a23-3a1, Cyp3a9, Ddx27, Decr1, Degs1, Depp1,
Dgat1, Dgat2, Dhdds, Dmgdh, Dnaja2, Uox, Dpyd, Dstn, Ebpl, Ece1, Echs1, Eef1b2, Eef2, Egln1, Eif2s1, Eif2s2, Eif4a1, Eif5, Emc3, Entpd4, Ephx2, Ero1a, Etf1, Ethe1, Exosc5,
Fabp2, Fbxo9, Fkbp11, Fkbp5, Fmo3, Fmo5, Ftcd, Fth1, G0s2, G3bp2, Gabarap, Gc, Gchfr, Gdi2, Glyatl2, Gnmt, Grpel1, Gsta3, Gys2, Hadh, Hadhb, Havcr1, Herpud1, Higd2a, Hikeshi,
Hmgn1, Hmox1, Hprt1, Hrg, Hsbp1, Hspa8, Hspb8, Hspe1, Icam1, Insig2, Itih3, Jagn1, Kdelr2, Lamp1, Lamp2, Lamtor2, Lcat, Ldha, Ldhal1, Lifr, Lmcd1, LOC120101643, LOC679725, Ltap1, Mal2,
Mfsd2a, Mgst1, Micos10, Mrnip, Mrpl41, Mrpl43, Mrpl53, Mtch2, Mtss1, Myd88, Ncln, Ndfip1, Ndufa3, Ndufa5, Ndufb5, Ndufb8, Ndufv2, Nedd8, Nit2, Nme1, Nme2, Npm1, Nrbp2, Nudt21, Nudt4,
Nudt7, Orm1, Osbpl9, P4hb, Pacc1, Park7, Pcbp1, Pccb, Pck1, Pemt, Pfkfb1, Pgam1, Plau, Plin3, Pnpla2, Pold4, Ppa1, Ppcs, Ppp1r3c, Ppp2ca, Prkar2a, Psma1, Psma6, Psmb3, Psmb7,
Psmc1, Psmd6, Pttg1ip, Pxmp2, Pxmp4, Rab11a, Rab29, Rab5if, Ran, Rbm8a, Rdh16, Reep6, Retreg1, Rexo4, RGD1563521, Rheb, Rnasek, Rnf10, Rnf130, Rpl18, Rpl23, Rpl32, Rpl39, Rpl6, Rps10,
Rps11, Rps19, Rps20, Rps8, Rpsa, Sar1b, Scp2, Sdhd, Sds, Selenow, Serpina3n, Shmt2, Slc25a20, Slc37a4, Slc40a1, Smim14, Snw1, Snx3, Spp2, Ssr3, Stat3, Sult1a1, Sult2a1, Syt4, Tacr1,
Tbca, Tfrc, Tgm2, Tgoln2, Timm10, Timm21, Timm23, Timm8a1, Tm4sf4, Tm9sf2, Tmed7, Tmed9, Tmem147, Tmem14c, Tmem205, Tmem38b, Tnfrsf9, Tpsb2, Trappc6a, Trir, Tspan12, Tspan31, Ttc1, Ttc13, Tusc3,
Txn1, Ube2b, Ube2g2, Ugdh, UGT1A6, Uqcrh, Vdac3, Vim, Vmp1, Vps35l, Wsb2, Xirp1, Ywhah, Zfp189, Zfp354a

Down-regulated or lower (310):
Abca8a, Abcb11, Abcb6, Abcc6, Acaa2, Acadm, Acat1, Acly, Acox1, Acsl1, Acsl3, Acss2, Adh1c, Adipor2, Adora3, Aif1, Akr7a3, Alad, Alb, Alcam, Aldh3a2, Amacr, Anapc11, Ang, Anpep,
Aox1, Apcs, Apoa2, Apoa5, Apoc1, Apoe, Arap1, Arhgef19, Asgr1, Avpr1a, Baat, Banf1, Bkgd, Btf3, C13h1orf115, C1qa, C1qc, C1s, C2, C3, C4bpa, C4bpb, C9, Ca3, Canx,
Carhsp1, Ccdc80, Ccl6, Cd74, Cdh1, Cdip1, Cela1, Ces1c, Ces1e, Chchd3, Clec4f, Clpx, Col18a1, Comt, Cope, Copz1, Cp, Cpb2, Cpn1, Crot, Csad, Csrp1, Cth, Ctsc, Cxcl12,
Cxxc5, Cyb5a, Cyp1a2, Cyp2a2, Cyp2c11, Cyp2e1, Cyp4f6, Cyp51, Cyp7a1, Dcxr, Ddc, Dhrs3, Dhtkd1, Dio1, Dnajc3, Dnase1l3, Dpys, Dram2, Ebp, Echdc1, Egfr, Ehhadh, Ei24, Ephx1, F10,
F5, Fabp1, Fabp7, Fads1, Fads2, Fahd2a, Fasn, Fcna, Fdft1, Fetub, Fgb, Fmo1, G6pc1, Gamt, Gbe1, Gck, Gckr, Gclm, Ghdc, Gk, Glod5, Glul, Gne, Gnpnat1, Grhpr,
Gsta2, Gstm1, Gstt3, Gucy1b2, H1f0, Hacl1, Hao2, Helz2, Hmga2, Hnrnpm, Hp, Hsd17b2, Hsd17b6, HSD3B, Hspa5, Htra1, Ibsp, Id3, Idi1, Igfbp3, Inhbe, Irf2bpl, Kank1, Khk, Pnp,
Klkb1, Kmo, Lipc, Lman1, LOC100125365, LOC100910973, LOC302085, LOC685548, Lrp1, Macrod1, Maob, Mdh2, Mgat4b, Mif, Mpc1, Mrpl16, Mrps5, Msmo1, Mtarc1, Mtarc2, Mvd, Mvk, Myh9, Ndufb10, Nfe2l2,
Nfib, Nipsnap3a, Nlgn2, Nme3, Notch2, Npc2, Nptxr, Nr1h4, Nrep, Nsdhl, Nt5e, Oaf, Osgin1, Otc, Pabir1, Pah, Papss2, Pbld1, Pecr, Pgap6, Pgrmc1, Pgrmc2, Pigr, Pitpnb, Pklr,
Plaat3, Plekhb1, Plg, Plpp3, Pmpca, Pmvk, Pnrc1, Pon1, Popdc2, Ppdpf, Prkd3, Proc, Prodh2, Prph, Psmb10, Psmb9, Psmd2, Psmd4, Psme1, Psme2, Psmg1, Ptgr1, Pts, Pyroxd2, Rab38,
Rarres2, Rbp1, Rdh11, Rdh7, Reln, Retsat, RGD1561181, RGD1564906, RGD1565157, RGD1565889, Rida, Rnase4, Rnls, Rpl12, Rps15, Rps17, Rps3a, RT1-Da, Sc5d, Sccpdh, Sdc2, Sdf4, Sdhb, Sec11a, Selenbp1,
Selenop, Serp1, Serpina10, Serpina3c, Serpina3m, Serpind1, Sert1, Shfl, Sigmar1, Slc10a1, Slc19a2, Slc22a1, Slc22a18, Slc22a7, Slc25a25, Slc25a30, Slc38a3, Slc39a8, Slc6a13, Slco2b1, Slpi, Smad5, Smpd1, Sod1, Sparc,
Spcs3, Srd5a1, Srsf11, Srsf5, St3gal6, Stac3, Stmn1, Stmp1, Stt3b, SULT1C1, Sult1e1, Tmbim6, Tmem176a, Tmem97, Tmpo, Tram1, Trap1, Tsc22d1, Tst, Tubb4b, Tyrobp, Ube2l6, Ugp2, Ugt2b15, Upb1,
Urah, Urod, Uso1, Vdac2, Vtn, Wfdc2, Xpo7, Yipf1, Zfp36l1, Znrf1

Gene set: Dexamethasone-1 mg/kg in Corn Oil-Rat-Liver-3d
